Francisella tularensis subsp. novicida _human_Peripheral blood monocyte_GDS3298_microbe:205
Homo sapiens, Enrichr library Microbe Perturbations from GEO

Study: GDS3298
Set type: genes differentially expressed after infection
Resource: http://www.ncbi.nlm.nih.gov/geo/

Up-regulated or higher (321):
ABHD17C ABTB2 ACOD1 ACSL4 ACSL5 ADA ADCY3 ADGRE1 ADRB2 ADTRP AMIGO2 ANGPTL4 ANKRD22 ANKRD28 ANKRD33B ARL5B ASAP1-IT1 ASAP1-IT2 ATP13A3 ATP1B1 BANP BATF3 BCAT1 BCL2A1 C11orf96
C12orf75 CA12 CALU CCL19 CCL20 CCL3 CCL4 CCL5 CCND2 CCR7 CD200 CD226 CD274 CD38 CD40 CD59 CD69 CD80 CD82 CD83 CDC42EP3 CEMIP2 CES1 CKB CLDN12
CLEC2D CLGN CMPK2 CNKSR3 CNST CSF2 CSF3 CSNK1E CSRNP1 CSRP2 CTSL CTSLP8 CXCL1 CXCL13 CXCL2 CXCL3 CXCL5 CXCL8 CYB5D1 CYP27B1 CYP3A5 DLL1 DLL4 DNAJA4 DNAJC3
DNASE1L3 DPP4 DUSP1 DUSP16 DUSP2 DUSP4 DUSP5 DYRK3 EBI3 EEF1AKMT3 EGR3 EHD1 ELOVL7 ENPP4 ENTHD1 EOGT EPOP ESPL1 ETS1 EZH2 F3 FAS FERMT2 FFAR2 FLT1
FNBP1 FNIP2 FSD1L G0S2 GADD45A GADD45B GBP1 GCH1 GEM GJB2 GLIS3 GNG2 GNG8 GPR132 GPR137B GPR84 GPRC5A GRAMD1A GRAMD2B GZMB HAMP HAPLN3 HCAR3 HEG1 HES4
HEY1 HS3ST3B1 HSPA1B HSPH1 HYCC1 ICAM1 ID2 IDO1 IFNG IL10 IL12B IL15RA IL1A IL1B IL1RN IL23A IL24 IL2RA IL36G IL36RN IL6 INHBA INSIG1 INSIG2 IRAK2
ISG20 ITGB8 JAM2 KCNE5 KCNJ2 KDM6B KIF21B KREMEN1 LAG3 LAMB3 LGMN LIF LILRA3 LIMK2 LINC00515 LINC01181 LINC01215 LOC100133660 LOC100289049 LOC100289251 LOC100505500 LOC100505584 LOC100506098 LOC100507286 LOC100507390
LOC285628 LOC374443 LOC731424 LRP12 MAFF MAMLD1 MAP1LC3A MAP3K8 MAPK13 MAPKAPK2 MCOLN2 MFHAS1 MFSD2A MGC12916 MGLL MIAT MIR155HG MMP1 MMP10 MMP14 MPZL1 MREG MSANTD3 MT1E MT1F
MT1M MYO1B NBN NCR3LG1 NEURL3 NFAT5 NFKB1 NFKBIZ NKX3-1 NOCT NR3C1 NR4A2 NR4A3 OSM OVOS2P PAG1 PALM2AKAP2 PALS2 PANX1 PAPSS2 PBX4 PDE4B PFKFB3 PI3 PIM2
PKIG PLA2G4A PLAC8 PLD1 PLOD2 PMAIP1 PNPLA8 POLR1F PPP1R15B PRF1 PRR5 PTGS2 PTX3 RAB33A RAPGEF2 RASGRP1 RCN1 RGL4 RHOH RHOU RIPK2 RIPOR2 RPS16P5 RRAD RSAD2
SCARF1 SCD SCN1B SEC24A SEMA4C SERPINB2 SERPINB7 SERPINB9 SERPINB9P1 SH2D2A SIGLEC5 SINHCAF SLAMF1 SLAMF7 SLC19A2 SLC22A1 SLC25A26 SLC39A14 SLC39A8 SLC41A2 SLC7A11 SLC7A5 SLCO4A1 SLPI SMIM3
SNAI1 SNHG15 SNX9 SOCS2 SPECC1L SPHK1 SPINK1 SPP1 SSTR2 STAT4 STK26 TARP TCEAL9 TCF7L2 TDRD9 TENT5C TFPI2 TFRC TIFA TLCD3A TM4SF1 TMEM120A TMEM135 TMEM88 TNF
TNFAIP2 TNFAIP3 TNFAIP6 TNFRSF10D TNFRSF18 TNFRSF9 TNFSF15 TNIP2 TNIP3 TP53BP2 TRAF1 TRIM28 TRIP10 TSLP TSPAN33 TXN UBTD2 USP12 XCL2 ZC3H12A ZDHHC9

Down-regulated or lower (279):
ACAD8, ACP5, ADA2, ADAM28, ADAP2, ADI1, ADORA2B, ADORA3, AIF1, ALOX5, ANG, ANXA4, AOAH, ARSG, ASGR1, ASGR2, ATG4C, AVPI1, BIN2, BLVRB, BRI3BP, BSCL2, BST1, BTK, C1orf162,
C2CD2, C5AR1, CALHM2, CATSPER1, CCL24, CCR1, CCR2, CD101, CD14, CD163, CD180, CD300LF, CD302, CD33, CD36, CD52, CD72, CD86, CDA, CDK5, CEBPA, CEBPD, CFD, CIAO2A, CKLF,
CLEC10A, CLEC4A, CLEC5A, CLMN, COL23A1, COLEC12, COMMD9, CORO1B, COTL1, CPNE2, CPPED1, CPVL, CRTAP, CRYL1, CSF1R, CSF3R, CTSO, CYBRD1, CYP1B1, CYP27A1, CYP2S1, DCANP1, DCXR, DEF8, DHRS4,
DHRS9, DNAAF11, DNMT1, DOK2, DPEP2, DSC2, ENG, ENTPD1, EVI2B, F13A1, FAM220A, FBP1, FCGR1BP, FCGR1CP, FCGR2B, FCGR3A, FCGR3B, FCGRT, FCN1, FES, FGL2, FIG4, FN1, FN3KRP, FOS,
FPR3, FRAT2, FUCA1, FYB1, FZD2, GAA, GAPT, GAS7, GASK1B, GCA, GLB1, GPAT3, GPNMB, GPR34, GPX1, GPX3, GRAMD4, GRN, H2AC17, H2AC7, H2BC8, HAUS4, HEXB, HHEX, HLA-DMA,
HLA-DMB, HLA-DPA1, HTRA1, HVCN1, IFFO1, IFI30, IGFLR1, IL13RA1, IL17RA, IL1R2, IMPA2, ITGB2-AS1, JAML, JPT1, JUP, KCNE3, KCNJ15, KCTD12, KIAA0930, LGALS2, LGALS9, LINC00339, LMO2, LOC100129550, LOC100131993,
LOC100508342, LOC100509635, LOC100510692, LRRC25, LRRK2, LTA4H, LY86, LY96, LYZ, MAFB, MARCHF1, MARCHF2, MCUB, MEGF9, MFSD1, MIF4GD, MIMS2, MNDA, MPEG1, MPP1, MPV17, MRC1, MS4A4A, MS4A6A, MYO1F,
NAAA, NAGA, NAGK, NAIP, NCEH1, NCF4, NFE2, NFXL1, NLRC4, NME8, NPL, NUP85, NUPR1, OLFML2B, PAQR8, PCK2, PDGFC, PECAM1, PELI2, PEX11B, PINK1, PLBD1, PLD3, PLXDC2, PMM1,
POLE3, PPM1M, PPT1, PRAM1, PTGFRN, PUDP, PYCARD, PYGL, QPCT, RAB3D, RASA4, RASA4B, RASA4CP, RASSF2, RGL1, RGS19, RNASE1, RNASE4, RNASE6, RNF135, S100A12, S100A4, S100A6, SAMHD1, SCO2,
SECTM1, SERPINF1, SIGLEC1, SIRPB2, SLAMF8, SLC16A6, SLC25A19, SLC27A1, SLC35A1, SLC44A1, SLC46A2, SLC46A3, SLC9A6, SNRNP25, SNX30, SORL1, SORT1, SPI1, STK38L, STX10, SULF2, TACC3, TBC1D14, TBXAS1, TEX2,
TGFBI, TGFBR2, TIFAB, TIMP2, TLR5, TLR6, TM6SF1, TMEM14C, TMEM170B, TMEM176A, TMEM176B, TNFSF13, TNFSF13B, TPK1, TSPO, TST, UBAC1, UBXN11, UCP2, VAMP8, VCAN, VMO1, VNN2, VSIG4, VSIR,
WDR5, YPEL4, ZNF385A, ZNF641
